Organism: Homo sapiens
Source: Harmonizome dataset CMAP Signatures of Differentially Expressed Genes for Small Molecules
Set type: small molecule perturbation
Association: gene-small molecule associations by differential expression of gene following small molecule perturbation
Measurement: gene expression by microarray

Increased expression (98):
ACRV1, ADCK2, AFF4, ALPG, ANKH, ATAD5, ATG10, ATP6V0A2, BMP8B, CBX8, CDK12, CDKN1C, CFLAR, CNOT4, COMMD4, COPS8, CREM, CRYBG2, DICER1, DOCK5, E2F4, EGFR, ESRRG, ETV1, FBXO22,
FGF5, FILIP1L, FN1, FOXO4, FUT7, GAD1, GK, GMPR, HDAC11, HEG1, HOXB2, HROB, IFNA14, IQCK, KCNMA1, KCNN1, KHDRBS1, LAMP1, LMO2, LOC100286895, LOC202181, MAP3K8, MINAR1, MZF1, NNT,
ODAD2, ORC5, PAX2, PDE10A, PLD1, PLK4, POMT2, PPP4R4, PTPRN2, RAB11B, RAD23B, REEP1, RGS10, RND1, RNF6, SARM1, SCRN3, SIK3, SLA, SOS2, SSBP2, ST3GAL5, ST7L, STMN4, SWAP70,
TBC1D30, TCEAL2, TCF3, TGFA, TIAM2, TOP3B, TOR1AIP1, TRIM3, TRPM8, TRPV6, UBE2B, UNC45A, VAMP2, VGLL3, WDR55, WSB1, ZEB1, ZFX, ZNF112, ZNF141, ZNF343, ZNF589, ZNF675

Decreased expression (100):
ADAM2, ALG12, ALPK1, ARHGEF16, ATAT1, ATXN2, BAAT, BTBD8, CACNA2D2, CCDC9, CCT6B, CD79A, CDKL3, CES3, CINP, CLEC4E, COL9A2, CPED1, CPNE7, CRISPLD2, DCUN1D2, DRC8, DUSP8, EDAR, EFNB1,
FBXL7, FKTN, GJA8, GLS2, GPATCH2L, H2AC15, H2BC11, H3C1, H4C4, HSF2BP, IFT140, IL12A, IQSEC2, KLF3, KLHL36, LATS1, LAX1, LMNB1, LOC729164, LRP3, LRRK1, MCC, MFGE8, MFHAS1, MILR1,
MNMIP1, MTA2, MX1, NABP2, NOL12, NPFFR1, OSR2, P2RY6, PGPEP1, PIGQ, PKD1L1-AS1, PLA2G1B, PPL, PRELID3A, PRSS53, PTPRS, RAB3IL1, RAPSN, RELB, RGP1, RHBDF2, RIBC2, RNF122, RUSC2, SCNN1B,
SEMA7A, SERGEF, SLC16A10, SLC25A28, SLC44A1, SLC4A3, SMR3A, STAG3, STARD3, SUGCT, TICAM1, TMCC2, TNFRSF8, TRMT9B, TTLL1, TUT1, USB1, VASH1, WDR62, ZHX2, ZNF358, ZNF574, ZNF76, ZNF768, ZNF778

Gene list: CP-320650-01-4560
